BRD-A17065207_-666_SKB_24.0_h_10.0_um
Homo sapiens, Harmonizome dataset LINCS L1000 CMAP Signatures of Differentially Expressed Genes for Small Molecules

Set type: small molecule perturbation
Association: gene-small molecule associations by differential expression of gene following small molecule perturbation
Measurement: gene expression by L1000 assay

Increased expression (128):
EIF2AK3, COASY, KDELR3, FKBP11, SLPI, MYDGF, IGKV4-1, ATG3, NDUFV1, IFRD1, CYBB, SERP1, GOT1, JMJD6, NUCB2, CCDC28A, IGKV1-5, SRPRA, NARS1, MZB1, IQGAP2, RNF167, TBC1D15, SEC22B, MXI1,
HIBCH, UQCRH, RAD9A, DDX18, KLHDC2, SPINK1, ARMCX3, LONP1, MMUT, CLDN3, CFB, ARFIP2, RRP12, TBL2, PSIP1, MALT1, LAGE3, LCN2, FARSA, ATF6, CDH2, DNAJB2, GOLT1B, CDK5RAP3, RBM47,
CDK2AP2, DRC9, TM9SF2, SPINK2, BET1, BCAS2, LZTFL1, MPC1, TXNL4B, SLC7A1, IFT20, RNMT, SULT1A1, NANS, ARL1, COPB1, ABCF3, NME7, HP, IGLJ3, SEC24A, PDZK1IP1, NOLC1, SEC24D, HSPA9,
CDKN1B, PER2, CXADR, POU2AF1, CP, EPRS1, CUTA, PTP4A1, RPS4Y1, HSPA13, ASNS, TMEM231, P4HTM, CLU, DDX21, UFM1, ICAM3, TREM1, IGHD, ARCN1, NPRL2, WIPI1, DEPTOR, AQP9, RBKS,
CYB561, NUPR1, RTN3, SRPRB, IGL, MLEC, MED8, NEBL, LTF, DHDDS, CNPPD1, 1060P11.3, ALDH2, OLFM4, HSD17B8, ATF3, YME1L1, HERPUD1, ARF4, DPH2, RANBP6, CLINT1, DDIT3, SERPINB4, IGHM,
YIF1A, IQCK, DNAJB9

Decreased expression (201):
ACLY, ACTN1, ADAMTS1, ADGRE5, ADIRF, AEBP1, AHNAK, AKAP12, AKAP7, AMIGO2, ANXA4, AP2B1, ASAP2, ASPN, AXL, BCHE, BGN, CALD1, CAMK2N1, CAPN2, CAV1, CAV2, CCL2, CCN1, CCND1,
CCNG2, CD9, CD99, CDC25B, CDC42EP3, CDH11, CELF2, CEP15, CNN3, COL4A1, COL4A2, COL6A1, COL6A2, COLEC12, COPS7A, CORO1C, CRYBG1, CSPG4, CSRP2, CST3, CXCL12, DAPK1, DBI, DCK, DCN,
DEPP1, DKK3, DLC1, DUSP4, DUSP6, ECM1, EMP1, ENC1, ENG, ENPP1, ERBB2, F2R, FAM171A1, FAT1, FERMT1, FERMT2, FHL1, FHL2, FILIP1L, FLNA, FRY, FST, FSTL1, GPC1, GPX3,
GRK5, GSN, GSTM3, HIF1A, HOMER3, HOXC6, HSPA8, HSPG2, HTR2B, IFI27, IGF2BP3, IGFBP3, IGFBP4, INHBA, INPP4B, ITGA5, ITGAE, ITGB5, KRT19, LAMB1, LAMC1, LAMP5, LBH, LDLR, LGALS1,
LIMA1, LMCD1, LMNA, LOXL1, LTBP2, MAPK1, MARCKSL1, MDFIC, MDK, MEF2C, MFAP2, MLLT11, MMP11, MMP2, MSMO1, MTSS1, MVP, MYC, MYH11, MYH9, MYLK, MYO10, NEB, NEDD9, NEFL,
NPY1R, NQO1, NR0B1, NR2F2, NRGN, NT5E, PDGFA, PDGFC, PDGFRA, PGAP3, PIK3C2B, PKM, PLAT, PLAU, PLXNA1, PON2, PPBP, PPP1R3C, PRSS23, PSD3, PXDN, QSOX1, RAB31, RBMS1, RGS2,
RHOB, RHOBTB3, RHOC, RNF128, RRM2, S100A10, S100A4, SASH1, SCD, SELENOW, SEPTIN11, SERPINE1, SERPINE2, SERPINF1, SFXN3, SH3BGRL3, SLC2A6, SMAD3, SNAI2, SOX4, SPRY4, SQOR, SRPX, STMN1, SUSD5,
SYNE3, SYNGR1, TGFB1I1, TGFBI, TGFBR2, TGFBR3, THBS1, THBS2, TIMP3, TM4SF1, TMEM109, TMEM158, TMEM50A, TP53I3, TPM1, TRAM2, TTN, TUBB6, TWSG1, UPK1B, VCAN, VCL, WSB1, WSB2, WWTR1,
ZFP36L1
